Perturbed factor: FOXA1 (DataSet_03_080)
Species: Homo sapiens
Database: KnockTF
Method: differential expression after knockdown or knockout of a transcription factor or cofactor; direction is not given

Most changed genes, in the source's order (500):
ACTA2, KRT17, ACTG2, VTCN1, PLA2G10, GABRP, S100A8, KRT16, COL5A1, CAV1, S100A9, CYP1B1, H2BC5, TFF1, UGDH, TAGLN, XBP1, TK1, CEACAM6, MPZL2, MICB, PMP22, GINS2, SPDEF, ASS1,
ELAPOR1, ABCA1, AGR2, KLK6, SERPINA3, TUFT1, SUV39H1, S100A7, DDIT4, QPRT, HJURP, RHOU, E2F2, TRIP13, STC2, POLR2H, CDCA5, MT2A, TUBA4A, TOP2A, GPNMB, UBE2C, SUSD2, HEY2, PERP,
UBE2T, H2AC18, PKIA, CCNA2, LCP1, KAT2B, KCNK12, MAD2L1, ANXA1, H2AC19, PTTG3P, CDKN3, FEN1, PDLIM7, KRT13, BCAT2, PRICKLE2, PTTG1, CYB5A, LIMA1, CENPM, CDT1, MCM7, ATAD2, CCDC83,
KRT15, MYH9, HMGB2, DNAJC12, MCM2, UHRF1, DUSP1, FXYD4, CCNB2, ENC1, AP2S1, TYMS, PADI3, ACACB, LYN, H4C3, TCHHL1, PPM1H, CEP55, FOS, ISOC1, ID3, POLQ, BCL2L12, GLIPR1,
CDCA4, SACK1D, ARHGAP21, MSMB, GJB2, CDC20, EPAS1, SNORA12, GMNN, SAT1, CCNB1, MT1A, CLIC3, RACGAP1, MELK, SPC24, CDCA3, KIF22, LPP, H2AC21, MCM5, DKK1, CYB5R1, MCM10, CBX5,
VGF, AURKB, ETS2, CAMK2N1, ITPRIPL2, AURKA, S100P, MCM6, FANCI, GFRA1, KRT9, DTNA, POLE2, MAD2L2, PNO1, PRC1, H4C8, ACTN1, JUN, ZNF252P, LOC338758, ZDHHC12, ASF1B, CYB5R3, TMEM109,
TRIM2, ACOX2, PRIM1, H2BC21, MCM3, OIP5, FHL2, ZNF750, PPL, AKR1B10, CEACAM5, B3GALNT1, ERRFI1, STIL, NRCAM, CENPN, H2AC20, TSC22D1, POLA2, CGA, NUSAP1, SULF2, MRPL34, ITGA2, CLDN23,
SLC2A10, ESR1, LRRC26, CXCL8, ASPM, PCP4, LMCD1, RFC4, RCC2, CCNF, IFI6, IFFO2, IFI27, HMOX1, MAPK6, SLC31A2, GPD1L, TPX2, SLC25A22, KIF20A, RHOB, DLGAP5, PBK, MX1, FBXO5,
CKS1B, COL4A5, PSRC1, MYB, GPAT3, ANLN, H2AC8, GATB, RRM1, HRK, H1-2, FOXA1, THBS3, MGP, DSCC1, LIMCH1, H2AC6, BMP7, SLC39A6, ARHGEF3, RHOV, NABP1, FOSB, PMEPA1, PPP1R3C,
SRPRB, ISG15, COBLL1, SLC35C1, DDX21, ODZ3, RANBP1, CHEK1, CDCA8, DDIT3, CAV2, TWSG1, BAMBI, KNTC1, GBP2, TFAP2A, SLC25A10, ECT2, SERPINA5, TOMM22, FOXO4, KLK5, DNAJC9, RGS16, SYTL4,
IER5, RAD51AP1, CAPN9, EVI5L, LMNA, CTTN, CAPN1, BRI3, BUB3, CAP2, TUBA3D, SCUBE2, VRK1, IER3, RAD23A, DHRS2, SHMT2, FBXO32, DNPEP, PLOD2, STC1, ABHD17C, PDXK, BARD1, KRT6A,
GINS3, KRTDAP, RHPN2, DDX39A, LHX2, RERG, RET, CRABP2, CSRP1, CD44, RFC5, PPP1R15A, CITED2, TP53INP1, LOC93622, IRF9, PCNA, FSCN1, NCAPG, TTK, EFNA1, FN3KRP, LCMT1, CYP24A1, MKNK2,
GLRX, TIMELESS, POLR3K, ELF1, SOCS2, FANCG, BIRC5, GPR160, ST6GALNAC2, DEK, CHMP1B, IL17RB, SLC39A8, CHAF1B, RRM2, GBP1, KIF2C, SLC25A19, ERO1A, CROT, KIF11, SLC12A2, TBC1D9B, H2BC9, PTGES,
ASCC1, UGT1A6, FZD4, BASP1, DCLK1, NMD3, RUSC1, NUDT1, IFI30, NANS, ASB9, BTBD2, TROAP, SULF1, ADCY9, TUBA1B, CDH3, UBE2D4, IFITM1, TSPAN13, SPRR3, XPC, SCG2, HTATIP2, PRR15L,
CENPA, SOD2, CMBL, RPL39L, GNPDA1, S100A7A, PLK1, UPP1, PLK4, ASAP3, SGK3, CA2, SHPK, TMSB15A, PHLDB2, RNASEH2A, LRR1, TUBB, PRR11, SIK1, ZNF689, FRMD4A, NEK2, MCM4, CNN2,
TRAPPC5, ALCAM, NFE2L1, FLNA, PALLD, ASCL2, PPIH, DEPDC1B, ANXA8, TMEM106C, COTL1, DUSP3, RFC3, ADCY3, ZYX, FAM174B, MAOB, IFT122, REEP5, EEIG2, EBP, SIVA1, SLC2A4RG, SCNN1A, SGO1,
EVPL, ATP2B4, FAM107B, YPEL2, IFIT1, GABBR2, POLR2A, GALNT6, CDCA7, CENPQ, PISD, SIPA1L2, CDC42EP4, PRLR, ARHGDIB, STARD10, IMMP2L, CDC25A, SFN, GADD45A, KIFC1, CKAP2L, TUBB4B, GBA1, GANAB,
RBM14, RPA2, KDELR3, RPA3, ACAD11, TXNRD1, TGM2, SH3PXD2B, ZWILCH, SEMA4C, GLS, PDSS1, KMT5A, KIF4A, MAFB, ZFP36, DCAKD, ENO1, MYO5A, ADM, CKMT1A, HLA-E, CDK2, HLA-DRB1, ALG9,
INHBB, SH3GL1, DDX46, TSPAN4, H2BC8, CENPK, CCND1, PHLDA3, BSPRY, WDR4, IGF2R, DUSP5, NR2C2AP, PIR, EIF3F, SLC6A10P, E2F7, MXD1, ZNF721, NTHL1, NUP85, TP63, FGFR3, TPM1, ULK1,
ARPP19, VAT1, MTARC1, ATF5, ERI1, PLCG2, OXSR1, SACK1H, STX12, TFF3, NT5C2, H19, EEIG1, HSPA1A, GNAI2, JPT1, FANCD2, PANX2, RAB15, AKR1B15, LHFPL2, SHTN1, BEGAIN, ENDOD1, PKD2
